# Pemetrexed_CHP-212

Organism: Homo sapiens
Source: Harmonizome dataset Tahoe Therapeutics Tahoe 100M Perturbation Atlas
Set type: drug perturbation
Association: gene-drug perturbation associations by differential expression of gene following drug perturbation
Measurement: gene expression by RNA-seq

Pemetrexed perturbation in CHP-212 cell line (Tahoe Therapeutics)

Increased expression (100):
DDX1 FAM13A KDM3A HNRNPU HELZ NALF1 MEF2A GBE1 WAC ZMIZ1 MSI2 HNRNPA2B1 COL3A1 PTK2 SEPTIN9 NPEPPS DSCAM XPO1 SPTBN1 TRIB2 AKAP12 UBR5 HNRNPA1 NAMPT LPIN1
TRIO MACF1 RBPJ HSP90B1 SLC6A6 SMURF2 THSD4 CCND1 DTNA PGK1 RBMS3 NAP1L1 MYH9 TOP1 SPAG9 HSPA5 VIM CCNY ASPH PKM FNDC3B HNRNPH1 ANKRD11 GULP1 LCORL
SLC8A1 RNF213 PRKCE SMAD3 PDE4D KMT2C DYNC1H1 HSPA8 RPL4 HOOK2 WDR43 WDR45B MKLN1 MARCHF6 PLCB4 PTPN12 IGF2BP3 AOPEP C1orf21 PPP2R2A ZFAND3 NBAS CASC3 ZMYM2 GNPDA1
CDH13 RHOA ARRDC3 ANXA2 AHNAK PDE8A PNISR FXR1 NCOR1 FMN1 RPL23 NUCKS1 PFKFB4 EIF4B APP BNIP3 USP3 ERO1A PALM2AKAP2 ATP2B1 KIRREL1 SYNCRIP DLG1 CLTC DDX5

Decreased expression (100):
IGF2 GAPDH LGR5 SYT1 VCL TPST1 SIK2 TLE4 VMP1 GLCCI1 MEIS2 FNDC3A PLEKHA5 ARID5B BPTF CD55 KLHL13 COL4A5 LINGO2 NFAT5 MON2 ADGRB3 EGR1 HNRNPC FTL
MAP1B STAT3 TMTC2 PDE3A ADAMTS1 STK38L GREM2 MBD5 CACNA2D1 ANKHD1 PLPP1 AKAP9 RPL28 ASCC3 PTPRD N4BP2L2 ADAMTS9 GAB2 ZBTB20 TENT5A RPS12 PACS1 THBS1 FHIT UBAP2
SPARC MBTD1 PCDH17 KCNIP4 ANGPT1 RUNX1T1 MAN1A1 ROBO2 ARHGAP42 SCFD1 PHLDA1 AEBP2 FRMD4A CALD1 ZSWIM6 SLC38A2 TBX2 GNAS SH3PXD2B INTS6 FHL2 MBNL1 RPL36 GCC2 TIMP2
APPBP2 RPLP1 ITPR2 RAP1B SCN9A PTPRK RALYL ASXL1 RACK1 RPS3 RPS6 NBEA SENP6 STXBP5 ATRNL1 POTEF RABGAP1L FERMT2 CDK13 DLC1 RPL12 DNAJC7 HAND2 PCBP3 NCAM2
